Organism: Homo sapiens
Source: Enrichr library LINCS L1000 CRISPR KO Consensus Sigs
Set type: genes differentially expressed after knockdown, knockout, mutation or overexpression of the named gene
Resource: https://maayanlab.cloud/sigcom-lincs/#/Download

Up-regulated or higher (245):
FADS2, PCCA, PTPRN2, TECR, PRG2, CLCA1, PCLO, FBXW2, PPA2, SCD, ASRGL1, TMPO, EIF1AY, P4HB, NLGN4X, KIFC1, NANOG, EIF4B, CTSO, CENPU, PTCH1, CXCL6, CPVL, CLDN3, OGDHL,
BNIP3L, PRUNE2, LSM2, DCXR, TRIM8, PDCD4, PDZK1, ADIRF, TTC19, GREM1, HBB, APMAP, PTP4A2, PCLAF, PSD3, ZWINT, ANPEP, ABHD10, NTRK2, MANSC1, DEFA5, ADD3, ABCB1, REG1B, TMEM123,
ISOC1, AMACR, PHF20, ABCC4, DTL, PLA2G12A, THYN1, NRGN, ZBTB18, DEGS1, QPCT, NR2F2, UNG, SORL1, DHFR, SLC3A1, RAD23B, PRDX2, SPCS3, TXNDC9, PRKDC, DUT, CXCL14, ICMT, ATP8A1,
MYBL1, PLN, PTK2, LPGAT1, HELLS, TFF3, GATAD2A, PRKACB, DHCR24, PCSK1, RPS4Y1, SLC5A6, NEK2, AMD1, LGR5, DACH1, GALNT6, PCM1, CCDC47, TXNIP, MAP7, IGFBP2, REG3A, LBR, FRZB,
NEBL, HPF1, GSTT1, LGALS1, NFATC3, TFPI2, HS3ST1, HS3ST2, CDCA4, GINS1, NEIL3, IL27RA, CCNF, TM9SF3, ALCAM, LSM5, CYP4F3, FCER1A, TSPYL5, SLC39A8, ELOVL6, CBX5, CIT, ACAT2, RAD51,
HOXC10, FADS1, LIG1, COL4A3, CADPS2, IDH2, DEFA6, MAOA, ZNF274, S100A6, PDIA3, AKAP8, TEX2, ACSL5, LAMP5, EIF5A, APLP2, PACSIN3, IGFBP5, LEPR, CDC42EP3, LEFTY1, FASN, YKT6, GNAQ,
OIP5, TFF1, SDC1, ZNF443, PID1, IARS2, HYOU1, RAPGEF5, VAV3, GGCT, TMEM183A, MAP3K5, HMGB3, NAT1, TBL1XR1, ACSM3, WDR76, CD200, OLFM1, ANXA6, NUSAP1, ASCL1, VCAM1, PLA2G7, SDC2,
IMPDH2, IL13RA2, ZDHHC6, POLE2, CYP39A1, KDM5D, HOXC6, ACE2, NUCKS1, RAB21, SH3BGRL, XPO7, FKBP1B, CHN2, SUCLG2, TMSB15A, LMNB1, FGFR3, OLFM4, DNASE1L3, RPIA, FXYD2, PROM1, PRPF4, TARP,
INSIG1, CTBP2, TMEM38B, FOXM1, RNASE2, TMT1A, TOP2A, SLC37A4, UGT2B28, NDRG2, ISL1, AQP1, ASF1B, IL17RB, PRC1, ZBTB20, NETO2, CRYM, PTGS2, CDKN1B, TMEM176A, RNF167, NFASC, KHK, PARM1,
MCM6, CXCL12, RRM1, PITPNC1, GATM, FABP7, EXPH5, ADO, HADH, BCL11A, RSBN1, PSIP1, SERPINE2, TMEM176B, SUV39H1, CD1E, MFHAS1, FGF13, PLEKHF2, ESR1

Down-regulated or lower (243):
RRAGA, OAS1, PLBD1, BIK, PERP, MET, STEAP1, AKR1C3, ASS1, AKR1C1, DNAJA1, ZMAT3, PEG10, FOSL2, PPFIA1, GJA1, STC2, SERPINA5, F2RL1, POLD4, CYP1A1, RTP4, TNFSF10, GBP1, ATP6V1C1,
CITED2, RBMS1, CD14, STXBP6, DDR2, NAV3, AMDHD2, KRT81, MAFG, TRIM16, FGA, JMJD6, VSIG4, LYPD1, UPP1, PHF11, AHSA1, MNAT1, NFKBIA, SNAI2, ATP6V1D, BTG3, CXCL8, DDIT3, COL5A2,
MAGEA3, TIMM22, MYO6, CAV2, PLK3, HSPA6, TWIST1, DCBLD2, CTTN, CAP2, LAMB3, CCL20, DKK1, TNFRSF12A, PRSS23, CRISPLD2, IL32, POSTN, MAP1LC3B, EPS8L2, CX3CR1, VCL, HOMER1, PSCA, ELL2,
GCNT3, CKM, MALL, COL5A1, ASPH, NPC1, MYC, SIRT3, TYMP, CCN2, FOSL1, GAB2, NEU1, ROBO1, SAMD9, GPRC5A, KRT16, GASK1B, ASNS, SSX1, PI3, TNFSF4, GDPD3, XAF1, GPATCH8,
GOLGB1, EVI2A, CLEC2B, DSP, SGCB, ABHD4, SERPINB1, ALPP, LHFPL2, DNAJB1, HMOX1, RHOF, KYNU, OSBPL9, ALOX5AP, SYNGR3, MT1X, PMEL, CCDC90B, RBP4, LGALS3BP, HSPA1A, IFI44L, RELB, TMEM185B,
NR0B1, CRK, FRS2, FHL2, MAFB, BTN2A1, EMP1, ABCC3, LRRC15, ADIPOQ, CHORDC1, CCN3, ARL14, INPP1, SLC7A11, SLC38A1, EDN1, MVP, NXN, AAMDC, FGG, KRT17, ANXA1, SLPI, HACD1,
ANXA3, DUSP14, LAPTM4B, SULT1A1, LOX, MAGEA4, RSAD2, TENT5A, CTSB, ATF3, CXCL10, MAST4, SERPINB2, AKAP9, MAGEA1, FKBP11, IRF1, SERPINH1, CRCT1, AKR1B10, CD163, MLXIP, TGFB3, IFIT1, ANKRD12,
MAGEA12, EGR1, IFIT3, FAP, PPP1R15A, CHAC1, CIDEC, FSTL3, IL1RN, AIM2, KLF6, MUC5AC, FOXO1, AMIGO2, CAV1, IRF7, TALDO1, PARP12, IER5, PGGHG, AKR1C2, TTN, ISG15, COG7, OASL,
DUSP2, PIEZO2, TAP1, FOXF2, GBP2, TGFBR2, ISG20, IFI44, MAGEA6, KCTD5, EGFL6, TM4SF1, CLDN1, ACTA1, CXCL13, CD55, HSPH1, S100A2, FN1, DHRS2, TNNC1, CXCL11, BAG2, CDKN1A, COMMD3,
SCEL, OSBPL2, CCNL1, CSTB, GADD45A, ADM, TIPARP, IFI27, IFRD1, ID3, IGF2BP3, SPINK1, TSG101, BCAT1, ZBTB35, NSFL1C, KRT14, PMAIP1

Gene list: LBH
